leucomalachite-green
Homo sapiens, Harmonizome dataset LINCS L1000 CMAP Chemical Perturbation Consensus Signatures

Set type: small molecule perturbation
Association: gene-small molecule associations by differential expression of gene following small molecule perturbation
Measurement: gene expression by L1000 assay

Increased expression (5):
- PCK2 (phosphoenolpyruvate carboxykinase 2, mitochondrial)
- PHGDH (phosphoglycerate dehydrogenase)
- PSAT1 (phosphoserine aminotransferase 1)
- DUSP22 (dual specificity phosphatase 22)
- RASAL1 (RAS protein activator like 1)

Decreased expression (8):
HSPA8, TCTA, COG7, VANGL1, IARS2, TUFM, CTNND1, ALDOC
